Gene set: Cinacalcet_NCI-H1573
Species: Homo sapiens
Database: Harmonizome dataset Tahoe Therapeutics Tahoe 100M Perturbation Atlas
Description: Cinacalcet perturbation in NCI-H1573 cell line (Tahoe Therapeutics)
Set type: drug perturbation
Association: gene-drug perturbation associations by differential expression of gene following drug perturbation
Measurement: gene expression by RNA-seq

Increased expression (100):
EGFR, TXNRD1, PHLDA1, GPRC5A, MCL1, SEMA3C, CES1, SLTM, MKI67, DOCK5, TES, ELL2, TMTC2, USP34, GSK3B, CEMIP, MCTP1, TBC1D22A, ARIH1, DSCAM, LRP1B, AP1G1, HERC4, VMP1, SPAG9,
ZBTB20, RABGEF1, MYO1E, AGO2, PCBP2, CCNL1, HIVEP2, SMG1, FZR1, ASH1L, CYP24A1, ST14, PATJ, CTNNA1, ZC3H11A, MGST1, LRP12, SAMD4A, JMJD1C, NR3C1, HUWE1, NPC1, LAMC2, RTN4, GPATCH2L,
CNOT1, PDLIM5, CAMTA1, ZNF638, PITPNC1, TRIP12, YWHAZ, MYH9, PDE4D, ETS1, VCL, ARHGEF12, PTEN, VPS13B, ARL5B, ITGA2, DNAJC3, SFPQ, HMGCS1, ZNF148, AKAP13, NFKB1, SYAP1, EFNA5, SIK3,
EIF2AK2, MSN, FBXW7, CPEB2, GBE1, RAPGEF2, ADAM9, CLTC, ADAM17, TJP1, LRBA, DDX6, SCFD1, MAP7, KDM5A, EXT1, OCLN, FAT1, SOD2, MYO1B, CARD16, COPA, KDM2A, ADAR, PABPC1

Decreased expression (100):
GAPDH, HSP90B1, PTMA, TMSB10, ASPH, TPT1, LMO7, ATP1B1, CAV1, ACTG1, SEMA4B, RPS3, RPLP1, SEC61G, FAM13A, NDRG1, S100A10, FTL, RPL35A, RPS27A, MYL12A, DDIT4, ZMYND8, BZW1, LOC112694756,
WSB1, KDM3A, H1-0, LDHA, ANKRD37, IER3, RPL37A, HSPA5, THSD4, STC1, ENO1, MT2A, AHNAK2, AHNAK, AKAP12, GNAS, RPL34, BRWD3, SMAD3, LAMB3, CALM1, S100A6, PTPRM, TRIM56, HILPDA,
RPL12, HLA-B, ANXA2, SCD, CEACAM5, RPL30, RPS8, BTG1, RPS12, PARP14, GM2A, PDE8A, CSTB, CCND1, NFKBIA, SQSTM1, TTC3, PGK1, IGFBP5, KPNB1, RPL11, ADM, COXFA4L3, MXI1, NCOA7,
RPL26, RPS29, NAP1L1, RPL37, CXCL8, APP, EPCAM, RPS2, CIB1, HNRNPH1, YWHAB, USP3, MAP3K5, RACK1, EMP1, SP100, DSG2, SLC25A37, RPL36, GNPDA1, RAI14, IFNGR2, RPS19, JUN, RPS6
